Organism: Homo sapiens
Source: Harmonizome dataset Tahoe Therapeutics Tahoe 100M Perturbation Atlas
Set type: drug perturbation
Association: gene-drug perturbation associations by differential expression of gene following drug perturbation
Measurement: gene expression by RNA-seq

Increased expression (100):
ADAM10, MINDY2, HDAC9, PDE4D, CRIM1, ZFAND3, ZNF608, TXNIP, ZNF292, NFAT5, ITGB1, ZEB1, JMJD1C, SSBP2, KDM3A, EML4, EXT1, RBPJ, PPP2R2A, ERO1A, BNIP3L, SCD, QKI, RNF145, ROCK1,
CRY1, CDC73, NCKAP1, PDGFC, RTN4, NUP58, PRRC2C, GPBP1, STRN3, PHF3, PTK2, HSPA9, ENOX1, PARD3, ADAM9, SPAG9, SMYD3, CSDE1, UBR5, MED13L, DSCAM, JUN, DYRK1A, ASXL1, ANXA1,
PTBP2, VPS13B, EGLN1, SETD2, CD47, ATOSA, YTHDC1, YAP1, MACF1, USP34, CCNL1, KIF5B, HSP90B1, BTBD9, TMF1, PNISR, GSK3B, KMT2E, TRIP12, CEP350, ZCCHC7, ERRFI1, CNOT6L, SEPTIN11, MATR3,
CDC42BPA, TENT2, WAC, ZFC3H1, COG5, TFG, UBQLN1, TLK1, PGK1, TMCC1, FAM13A, LPIN2, TNRC6B, RAB1A, RBM39, ZNF148, ANK2, OGA, RLF, PLPP3, NCOR1, ZBTB20, NIPBL, N4BP2L2, NAP1L1

Decreased expression (100):
- PTMA (prothymosin alpha)
- GAPDH (glyceraldehyde-3-phosphate dehydrogenase)
- PKM (pyruvate kinase M1/2)
- RPS6 (ribosomal protein S6)
- INPP4B (inositol polyphosphate-4-phosphatase type II B)
- AHNAK (AHNAK nucleoprotein)
- GSE1 (Gse1 coiled-coil protein)
- ACTG1 (actin gamma 1)
- RPL35A (ribosomal protein L35a)
- NPAS2 (neuronal PAS domain protein 2)
- TJP1 (tight junction protein 1)
- BMP10 (bone morphogenetic protein 10)
- CPED1 (cadherin like and PC-esterase domain containing 1)
- POTEF (POTE ankyrin domain family member F)
- RPLP1 (ribosomal protein lateral stalk subunit P1)
- CCND1 (cyclin D1)
- RPS19 (ribosomal protein S19)
- RPS8 (ribosomal protein S8)
- HSPB1 (heat shock protein family B (small) member 1)
- MKI67 (marker of proliferation Ki-67)
- VCL (vinculin)
- S100A4 (S100 calcium binding protein A4)
- GLI2 (GLI family zinc finger 2)
- DLG1 (discs large MAGUK scaffold protein 1)
- GLI3 (GLI family zinc finger 3)
- UNC13A (unc-13 homolog A)
- EBNA1BP2 (EBNA1 binding protein 2)
- SMC4 (structural maintenance of chromosomes 4)
- CENPF (centromere protein F)
- RPLP2 (ribosomal protein lateral stalk subunit P2)
- FLNB (filamin B)
- RPL34 (ribosomal protein L34)
- EMP3 (epithelial membrane protein 3 (MAM blood group))
- PFN1 (profilin 1)
- NUCKS1 (nuclear casein kinase and cyclin dependent kinase substrate 1)
- LOC112694756 (uncharaterized LOC112694756)
- RPL26 (ribosomal protein L26)
- TUBB (tubulin beta class I)
- RPL9 (ribosomal protein L9)
- LOXL3 (lysyl oxidase like 3)
- CITED2 (Cbp/p300 interacting transactivator with ED-rich tail 2)
- RPL37A (ribosomal protein L37a)
- SPRY4 (sprouty RTK signaling antagonist 4)
- HSP90AA1 (heat shock protein 90 alpha family class A member 1)
- RFC3 (replication factor C subunit 3)
- PRSS23 (serine protease 23)
- AGAP1 (ArfGAP with GTPase domain, ankyrin repeat and PH domain 1)
- PRRC2B (proline rich coiled-coil 2B)
- PRDX2 (peroxiredoxin 2)
- CACNB4 (calcium voltage-gated channel auxiliary subunit beta 4)
- PRG2 (proteoglycan 2, pro eosinophil major basic protein)
- S100A9 (S100 calcium binding protein A9)
- ACTN4 (actinin alpha 4)
- S100A10 (S100 calcium binding protein A10)
- PPDPF (pancreatic progenitor cell differentiation and proliferation factor)
- RPL31 (ribosomal protein L31)
- SLC1A3 (solute carrier family 1 member 3)
- RPTOR (regulatory associated protein of MTOR complex 1)
- RACK1 (receptor for activated C kinase 1)
- RPL17-C18orf32 (RPL17-C18orf32 readthrough)
- SLC4A7 (solute carrier family 4 member 7)
- TPI1 (triosephosphate isomerase 1)
- PRUNE2 (prune homolog 2 with BCH domain)
- TUBB4B (tubulin beta 4B class IVb)
- KLF3 (KLF transcription factor 3)
- NFE2L2 (NFE2 like bZIP transcription factor 2)
- RPS11 (ribosomal protein S11)
- MTHFD1L (methylenetetrahydrofolate dehydrogenase (NADP+ dependent) 1 like)
- RPL12 (ribosomal protein L12)
- DIAPH3 (diaphanous related formin 3)
- TM4SF1 (transmembrane 4 L six family member 1)
- RBMS3 (RNA binding motif single stranded interacting protein 3)
- RPS21 (ribosomal protein S21)
- FHIT (fragile histidine triad diadenosine triphosphatase)
- HSPD1 (heat shock protein family D (Hsp60) member 1)
- RPLP0 (ribosomal protein lateral stalk subunit P0)
- CSE1L (chromosome segregation 1 like)
- BSG (basigin (Ok blood group))
- SDK1 (sidekick cell adhesion molecule 1)
- RPL8 (ribosomal protein L8)
- RPL27A (ribosomal protein L27a)
- RPS13 (ribosomal protein S13)
- RPL36 (ribosomal protein L36)
- CAMKMT (calmodulin-lysine N-methyltransferase)
- CNTLN (centlein)
- KANK1 (KN motif and ankyrin repeat domains 1)
- GCNT1 (glucosaminyl (N-acetyl) transferase 1)
- RPL27 (ribosomal protein L27)
- P4HB (prolyl 4-hydroxylase subunit beta)
- RPL3 (ribosomal protein L3)
- ATF4 (activating transcription factor 4)
- ATRX (ATRX chromatin remodeler)
- RPS14 (ribosomal protein S14)
- GNAS (GNAS complex locus)
- PABPN1 (poly(A) binding protein nuclear 1)
- CTIF (cap binding complex dependent translation initiation factor)
- STAT1 (signal transducer and activator of transcription 1)
- AFG2A (AAA ATPase AFG2A)
- RPS29 (ribosomal protein S29)
- NRF1 (nuclear respiratory factor 1)

Gene set: Demeclocycline_SNU-1
Demeclocycline perturbation in SNU-1 cell line (Tahoe Therapeutics)
